Gene list: CPC006 HT29 24H-vorinostat-10.0
Species: Homo sapiens
Database: Enrichr library LINCS L1000 Chem Pert
Set type: genes differentially expressed after treatment with a drug or compound
Resource: https://clue.io/

Up-regulated or higher (255):
BEST2 GTSE1 ZNF586 DTX2 DECR2 CRISP1 COPS8 LIMCH1 HOXC5 ALAS1 PRCP PTPRC ALDH7A1 TEDC2 GTPBP8 KIAA0753 RTN3 TOB2 MIA2 DCC ADH5 APBB2 CTNNA1 EPN2 CLEC4A
PKP3 ACAA2 MBNL2 KYAT3 ERBB3 DST ETV2 JAG2 APOE ANGPTL2 ANK2 SYTL2 ELK1 CALD1 HSPA4 MTMR7 CS UBL4A MAP3K4 PAGR1 CCNJL TLL2 DPM2 RMC1 TRIM2
AOX1 AKAP10 TCP10L3 CDKN2A CDS2 FAM182B DCAF11 CRLF1 DMTN APLNR CPNE6 KCTD13 AKAP1 CCNA1 CEP104 PLS1 PWP1 RIPOR1 C11orf71 BHMT2 AKR1C2 NOTCH1 NPR1 APBA1 SLC17A7
ITGA2 C9ORF38 CD3E DKFZP434A062 CLEC16A CCKBR HMOX2 COCH HEG1 CTAGE11P FASTKD5 EPHA3 NSG2 GUCY1B2 KDM6A GP6 CD44 DDX27 CCDC144A TAF7L TJP1 CA5BP1 PCM1 ARF4 KATNA1
HAB1 CA12 ANK1 SMC1A B9D2 ARHGAP12 ACAT2 EI24 TEF BCL7C CACNA1D TADA3 DNMT3L ARHGEF18 DAPK1 CHRNA2 CAPN9 ZNF821 BIRC2 BAX NRSN2 CYP39A1 CUL4B NCR3 FAH
ADORA2B PTPN12 SDHAF3 CCNA2 APLP1 CAPN10 ARHGAP11A DLGAP2 CPN2 ABR ACTN1 GADD45A ITFG1 CCDC177 IKBKB CHD8 C1QB COL1A1 ACOX1 COL18A1 COL6A3 DSTNP2 CASP1 RPAIN FOXN3
CFH ZNF91 ASCC3 MAP2K2 HLA-F-AS1 ANKMY1 PACSIN3 LDLRAP1 MARS1 ANGPT2 HLA-DRA HSPH1 CEP68 DCAF6 GALR2 LMF2 DPT CDC20 PNP ENSA LIG3 ADCYAP1 COPS7B FAM53C CACYBP
SMG7-AS1 ARHGDIA C1orf35 ATAD2 FBXL14 L1CAM GTF2E2 MPC2 FZD9 ANGPTL4 NRTN CCDC59 EDEM3 FBXO24 OSGIN1 CCND2 AVEN PRMT8 CXCL5 IGFBP1 LAP3 DKK3 SLC25A4 HIGD1B CYP2E1
KIT GRM1 GNAI3 LST1 DHRS12 COPZ1 AOC3 FZR1 ADAM17 ANKRA2 CLU MEIS3P1 ITSN2 TAF5 TAF9B CRH FLNA FAM120A HOXD3 PPP1R3D PMM2 ABCC3 RASL12 CDO1 ATF7IP
AAK1 DDX52 GUCY1B1 RELB NBR1 AHCYL2 ARHGAP28 VCAM1 EMG1 BRD3OS SLCO5A1 CBLL1 CASQ2 IFT122 GRK5 SPAG7 ATP6V0A2 CSAD PLPBP RAB3GAP2 GK EDA GHR GTF2H3 STK10
H2AX ZNF83 FLT4 FAM168B ALDH1B1

Down-regulated or lower (252):
CCL5, TMEM242, RFX5, GART, CR2, CTRB2, FERMT2, CLCA1, URI1, BMP1, SPTAN1, WNT6, DHX29, BLK, ARHGEF38, CD47, MRPL19, BICD2, ELK4, CBX3, MAB21L4, EPB41, MSH6, EXTL3, RAC2,
CHRNA4, DAXX, IFNA2, GTF2H5, ABHD5, HR44, DBH, EXOSC2, ATXN3, ANPEP, CLCNKB, CRYZ, APEH, DSP, CCNH, TXNL4B, STAT5B, CDHR1, CDK5RAP3, HILPDA, NOC2L, SMNDC1, FBLN2, ARL6IP4, ILF3,
GFPT1, SOX11, EXOSC4, EFCAB14, GABRP, CDX1, AIF1, AMPD1, KHDC4, ZNF589, FKBP8, CUL9, JPT2, DPP6, UBE2L6, VCAN, FPGT, DSCC1, LAGE3, CTRL, CDH19, TUBB6, CHKB, BBS9, AMH,
FXYD6, CAD, SH3BP5, ADCY1, VPS72, CBS, AKTIP, DIPK2B, DCLK2, CD6, ADAMTS8, ARF1, TNIP1, OR2W1, HAVCR1, ATP2A3, FAM13A, NRAS, ATP6V1D, ADAM28, ATP4B, DMAC2L, AXIN1, RBM6, KCND3,
ADGRB1, EED, ZDHHC6, CMKLR1, FEV, DTNA, SLC25A46, SMAD3, EIF2B1, CTNND1, NUSAP1, LPGAT1, DNASE1L1, FDFT1, BIN1, CLPTM1, EHMT1, HFE, COA1, CCL18, C1orf159, GPR137, CDC42EP4, RPAP1, NIPSNAP2,
ABHD17A, DEGS1, ADGRE3, NCK2, FOXD2, AASDHPPT, CDC123, FXYD7, CEP57, GOSR1, DDX6, AKR7A3, DLGAP4, EIF1, GATA3, TAX1BP3, ATRX, ACTR5, AURKA, LBP, SHB, ALX3, CDC14A, PCM1, MNAT1,
BAHD1, UBE3B, CABIN1, DGKA, CSPG5, ATP6V1E1, ACVR1B, GM2A, NUP133, NPRL2, CAP2, FAM149B1, METTL4, NOS3, GPATCH1, ARHGAP25, CHD3, GOLIM4, CDKN1C, UBE3C, AGER, ATP5MG, DCAF8, IHH, HSPB1,
APOBEC3G, B3GALT1, TSPAN3, GALNT7, GDF5, DDIT4, GUF1, CLXN, BEX4, ASMT, ABHD2, CROCC, ADH1A, BLCAP, GAPDH, ATXN7L1, CALML4, CD247, ARID4A, CHD7, ARID3B, ASIC2, HEMK1, GABRA4, NUDT21,
GLUD2, PRR15L, EPO, COMMD8, CRIM1, DMD, AP1S1, TMCO1, EIF4A1, MYBL2, FGFR2, FOXO1, CASKIN2, ZC2HC1C, DDR1, HSD17B11, GATA1, MYL9, DPF2, RBM48, AKR1C1, FLNB, CAMK2G, BCR, PSMD10,
CDC42EP2, B4GALT1, FBXO42, DUSP4, TCERG1, BCL2L10, INTS15, AVPI1, ACKR1, HS6ST1, BRD3, H3C11, AIP, GAP43, EPHA3, VAV3, DDOST, CLIC3, MYO1F, CD44, HMGCS1, CDV3, GHITM, FKBP1A, ASGR1,
GAS2, ACTN4
